# UBN2

Organism: Homo sapiens
Source: CM4AI KOLF21J CRISPRi Gene Perturbation Atlas, Harmonizome

Up-regulated genes (259):
GATA4, FABP1, GDF10, SMIM5, TCHHL1, ARMC12, DHH, ZC3H11D, CDKN2B, CSTF3, MS4A4E, NT5C1B, NUTM2B, APOD, FAM163A, TBX22, FAM90A1, MAGEB3, ASIC5, CLEC1A, ASCL1, PCDHA2, KLK15, TENM4, MBD3L3,
CSRP3, RDH8, DNAH8, COMTD1, HMX1, GSTT2, CENPV, VWA7, FRG2C, GATA1, CABCOCO1, LCN15, PSG3, MYEOV, SLCO1C1, P2RX1, SYCP2, H4C12, CKB, OTOR, CCDC38, TBC1D21, SLC44A4, SP5, CES4A,
SDC3, LSM4, TSLIG3B, MARCKSL1, DNAH2, CCR6, THSD8, CREB3L1, PLA2G12B, SLCO1B3, CAPS, CCDC190, CHCT1, DNAJC5G, FHL5, TSPAN32, GRAP2, MB, ARID3A, TBX21, TLR2, B3GNT2, PRSS38, OR1B1, MUC20,
TLR1, POF1B, RAB7B, SHC2, MAEL, THSD7A, PLSCR5, TPH1, GOLGA6B, TP53, GAS2L2, OR1K1, FAM168B, LEP, ALOX15, TBXT, CAMTA2, DUOXA1, CBLN3, HMX3, DNAAF6, RPA4, PATE2, ARRDC5, SLC6A17,
MRS2, CTRB2, TRIM9, COXFA4L2, LARS1, ABCB11, SPATA46, UBP1, MSANTD1, GARIN4, ARHGAP15, CLXN, GDNF, OASL, CTSG, TRPC5OS, KLHDC1, PSMD6, INKA1, TF, GPD1L, CD163, IRX5, FOXD1, C11orf91,
UNC13C, MRPS9, LCP2, CYP3A4, GIN1, NPR3, SP9, CRYGA, ARL14EPL, ETV3L, PFDN1, TIGD3, PTH, KLHL31, RHCE, FAM81B, TNFAIP6, WFDC11, RGPD4, TNFAIP8L2-SCNM1, PLB1, TAS2R40, CD22, CER1, IL2RA,
KIF19, STXBP4, SLC75A1, TBX1, GRAPL, DDC, MYMK, ZSCAN22, CELF6, CNTN6, POTEF, BEX5, SLCO2B1, C2CD4A, LST1, GZMA, C1orf146, NOS1, NEU4, KNG1, NR5A1, NOTUM, SLC22A11, SULT2A1, TCP10L,
CYSLTR1, NPSR1, PSORS1C2, NUTM2F, CCN6, PSMA8, SPX, OOEP, FOXL1, ADAMTSL5, SCNN1B, KCNE4, BMP5, SMCO1, DMRT1, MPIG6B, SIRPB2, TLE7, OR56B2, SPMAP1, IL25, PCDHAC2, PCDHB10, LRRC15, CARD9,
FGF6, WDR87, CD84, VIT, GASK1B, FBXW10B, C1QTNF9B, CST7, MALSU1, METAP1, NIPAL1, MAGOHB, CRYBB2, OR51B5, SLC22A24, H4C3, TTC22, MS4A5, ITGB3, TM4SF20, PASD1, DHFR, PSD2, SLC6A1, CA12,
OOSP3, WFDC6, CCN4, LYNX1, CLRN1, SEMA3G, MTUS2, IL11, IL2RB, RGS7, MYL5, CST1, OR52H1, CDC20B, DUOX2, MRPS6, TUBB8, CXorf65, CATSPERH, CARD18, GSTA1, FOLR1, PTPRH, OR4D9, SMIM11,
ISCU, HBZ, PTGS1, FAM43B, TAGAP, USP11, MAPDA, WNT10B, NFYB
